# sulfafurazole-4661

Organism: Homo sapiens
Source: Harmonizome dataset CMAP Signatures of Differentially Expressed Genes for Small Molecules
Set type: small molecule perturbation
Association: gene-small molecule associations by differential expression of gene following small molecule perturbation
Measurement: gene expression by microarray

Increased expression (98):
AADAC AAGAB ABCB9 ACOT11 ACTA2 ANKRD7 APOB ARTN ASCL1 ATF5 ATP11A ATXN2L B3GAT1 B9D1 BTF3P11 C3 CACNA1I CACNG4 CAVIN1 CD28 CRLF2 CXCR4 DDX51 DGKE DICER1
EGFL7 EGFR ENOX1 EPB41L1 EXD3 EXOC7 FMOD FUT6 GAL GREM2 GSTT4 GTPBP1 GYG2 H2BC14 HLF HOMER3 HSPG2 KCNJ15 KDELR3 KIF21B L3MBTL1 LAMC2 LGALS8 LRRFIP1 LY9
LYVE1 MAPK11 MRC2 NCBP1 NCF4 NGF NIPAL2 NMUR1 NRXN2 NUP54 ODAD2 P2RX7 PAX9 PCYT1A PLXNB3 PPARD PROZ RAB26 RAD51D RAPGEF1 RB1 RBM12B RECQL5 RETREG1 RNF43
RPL23AP32 RSU1 RUNX1 SBNO1 SLC35F5 SMG6 SPRED2 SRC STOML1 TAF1C TBL2 TLN2 TNFRSF25 TPP1 TSHZ2 TTC12 WSB1 XDH YWHAH-AS1 ZBTB7B ZMIZ2 ZNF343 ZNF749

Decreased expression (97):
- GPR27 (G protein-coupled receptor 27)
- NBEAL2 (neurobeachin like 2)
- PIK3R2 (phosphoinositide-3-kinase regulatory subunit 2)
- TSNAXIP1 (translin associated factor X interacting protein 1)
- HOXA7 (homeobox A7)
- CPA4 (carboxypeptidase A4)
- TUBA4B (tubulin alpha 4b)
- AURKC (aurora kinase C)
- KIAA0753 (KIAA0753)
- SH2D2A (SH2 domain containing 2A)
- SKIL (SKI like proto-oncogene)
- TAF15 (TATA-box binding protein associated factor 15)
- SPINK1 (serine peptidase inhibitor Kazal type 1)
- IL32 (interleukin 32)
- A4GALT (alpha 1,4-galactosyltransferase (P1PK blood group))
- TUBA3D (tubulin alpha 3d)
- IPO8 (importin 8)
- FRMPD1 (FERM and PDZ domain containing 1)
- JHY (junctional cadherin complex regulator)
- CPPED1 (calcineurin like phosphoesterase domain containing 1)
- METTL16 (methyltransferase 16, RNA N6-adenosine)
- TCTN2 (tectonic family member 2)
- AGO4 (argonaute RISC component 4)
- WNT7A (Wnt family member 7A)
- ATAD5 (ATPase family AAA domain containing 5)
- KRT20 (keratin 20)
- CLCN5 (Cl-/H+ antiporter 5)
- TTLL1 (TTL family tubulin polyglutamylase complex subunit L1)
- FANCC (FA complementation group C)
- CD101 (CD101 molecule)
- FAM186A (family with sequence similarity 186 member A)
- FBXO31 (F-box protein 31)
- LIN7B (lin-7 cell polarity scaffold B)
- DRC8 (dynein regulatory complex subunit 8)
- MINDY3 (MINDY lysine 48 deubiquitinase 3)
- LINC00472 (long independently transcribed non-coding RNA 472)
- KCNS3 (potassium voltage-gated channel modifier subfamily S member 3)
- PARM1 (prostate androgen-regulated mucin-like protein 1)
- FLJ21369
- FKBP10 (FKBP prolyl isomerase 10)
- CNN1 (calponin 1)
- NME5 (NME/NM23 family member 5)
- CNR2 (cannabinoid receptor 2)
- SYNGR3 (synaptogyrin 3)
- MYOZ1 (myozenin 1)
- HOXC8 (homeobox C8)
- AGT (angiotensinogen)
- POLR1F (RNA polymerase I subunit F)
- SLC14A1 (solute carrier family 14 member 1 (Kidd blood group))
- APOLD1 (apolipoprotein L domain containing 1)
- NAG18
- H3C11 (H3 clustered histone 11)
- SPATA2L (spermatogenesis associated 2 like)
- ZNF778 (zinc finger protein 778)
- DNAJC28 (DnaJ heat shock protein family (Hsp40) member C28)
- DTX2 (deltex E3 ubiquitin ligase 2)
- GAB2 (GRB2 associated binding protein 2)
- TOP6BL (TOP6B like initiator of meiotic double strand breaks)
- CLCN6 (Cl-/H+ antiporter 6)
- IFT54 (intraflagellar transport 54)
- NDE1 (nudE neurodevelopment protein 1)
- SLC22A1 (solute carrier family 22 member 1)
- RAB3A (RAB3A, member RAS oncogene family)
- ROM1 (retinal outer segment membrane protein 1)
- RAB17 (RAB17, member RAS oncogene family)
- SMAD7 (SMAD family member 7)
- FBXL7 (F-box and leucine rich repeat protein 7)
- PLEKHB1 (pleckstrin homology domain containing B1)
- KIAA0513 (KIAA0513)
- AFF4 (ALF transcription elongation factor 4)
- ANKRD40 (ankyrin repeat domain 40)
- RAPGEFL1 (Rap guanine nucleotide exchange factor like 1)
- BET1L (Bet1 golgi vesicular membrane trafficking protein like)
- ANP32A-IT1 (ANP32A intronic transcript 1)
- PRR14L (proline rich 14 like)
- EDN1 (endothelin 1)
- ELSPBP1 (epididymal sperm binding protein 1)
- C1R (complement C1r)
- NID2 (nidogen 2)
- RSPH14 (radial spoke head 14 homolog)
- LY96 (lymphocyte antigen 96)
- MCMBP (minichromosome maintenance complex binding protein)
- TTLL7 (tubulin tyrosine ligase like 7)
- TRMT2A (tRNA methyltransferase 2A)
- JCAD (junctional cadherin 5 associated)
- PPT2 (palmitoyl-protein thioesterase 2)
- KCNA5 (potassium voltage-gated channel subfamily A member 5)
- PMCHL1 (pro-melanin concentrating hormone like 1 (pseudogene))
- CCDC85C (coiled-coil domain containing 85C)
- FMO4 (flavin containing dimethylaniline monoxygenase 4)
- CDHR2 (cadherin related family member 2)
- CASP5 (caspase 5)
- RNF126P1 (ring finger protein 126 pseudogene 1)
- LOC202181
- IFT140 (intraflagellar transport 140)
- DDX54 (DEAD-box helicase 54)
- USP5 (ubiquitin specific peptidase 5)
